Organism: Homo sapiens
Source: Harmonizome dataset LINCS L1000 CMAP CRISPR Knockout Consensus Signatures
Set type: gene perturbation
Association: gene-gene associations by differential expression of gene A following perturbation of gene B
Measurement: gene expression by L1000 assay

Increased expression (250):
HSPA1A, SCGB2A2, PLAAT3, SCGB1D2, MGLL, CEBPA, HSPB1, PLIN2, ACADVL, ASS1, PROM1, PIEZO1, SPRED2, G0S2, SLC38A1, KRT7, STC1, HSPB8, STXBP2, APOD, UCP2, PKD1P1, PLXNB2, ALDH2, NEAT1,
AMOTL2, DSP, VEGFA, PILRB, RTN2, PLXND1, CD55, RNF167, ACSL1, TNFRSF10B, DEGS1, CDKN1A, BRD4, SCUBE2, SKIC2, HIP1R, DST, MINK1, MX1, NPIPA1, ACTN4, HMOX1, LPCAT1, ARHGAP29, CEBPB,
UBR4, FAM110B, FNDC3B, FBLN2, H1-2, S100A11, TGFB1, IGF2R, AMH, KRT23, ADGRF5, ISG15, TMPRSS4, NVL, H2BC5, DDAH1, DKFZP586I1420, CLIP2, MICALL2, CTSA, HSPA6, TMEM176B, KRT8, ZZEF1, HTATIP2,
INSR, MYO6, GPX3, FAM50A, TTC39A, TIMP1, OSR2, INPP4B, TUFT1, PLAAT4, GSE1, RAP1GAP2, NFATC3, CFB, PLXNA1, ZSWIM8, STK26, CENPT, MICAL1, VTCN1, SQSTM1, ABCC3, HOMER3, SERPING1, RGS16,
PERP, ANGPTL4, JUND, ITSN2, SPON2, CDA, NCOR2, CDK5RAP3, GNA11, IRS1, SLC29A1, NAV2, AGRN, GRINA, OS9, ARHGEF18, EFHD1, PWWP3A, FHIP2B, RRBP1, RUNX3, TGFBI, MYBL1, HOXC6, HMGCS1,
C2CD2, ATP1B1, TAX1BP3, COL15A1, ATG2A, CST1, ADCY9, LY6E, EEF1A2, PRKCSH, DOCK9, NBPF10, PTPN3, EPS8L2, WDR45, PXDC1, GRB14, SLC7A8, CCND3, DNAJB2, GRN, CTSV, CCNG2, NDRG1, TSPAN15,
PGGHG, KANK1, IL32, TCIRG1, AKAP9, MAZ, INPPL1, CFTR, CYP26B1, ABCA2, MGRN1, COQ8A, CALCOCO1, SMAD7, CAMTA2, GLA, MIR22HG, GBA1LP, SLC20A1, ARHGEF40, NINL, ADGRG2, PHF1, CLCN7, MXD4,
IPO13, CRISP3, PAN2, ITGB5, ZDHHC11, LAMB1, SAFB2, IRAK1, FAM13A, LRRFIP1, THBS4, AOPEP, SLCO4A1, TLN1, CYTH1, GOLGA8H, CROCCP2, PEG10, TRIB3, HOXC10, ARHGEF7, FTH1, KLC1, PRRC2C, TBX3,
PPL, RBM47, AP3D1, SLC39A14, SLC31A2, SH3BGRL3, SYNE1, RBPJ, ARID1A, LAMP1, CAV1, COL7A1, KRT14, SLC3A1, TCTA, ZMIZ1, MMP7, SPATA20, PLEKHM1, BAZ2A, SNRNP70, RBPMS, TAP1, H2AC6, STK10,
ANKRD11, DDX3X, PROCR, OSBPL3, KRT18, CLIC3, TCF7L1, TPP1, CITED2, TECR, CRYBG1, FKBP2, TAPBP, PDE10A, RND3, PINK1, TSPAN9, PLAAT1, STK38, NDUFV1, NOTCH1, GEM, RABAC1, KIAA0930, RBM6

Decreased expression (249):
COG7, FABP7, TXNDC9, KRT13, SPON1, AK4, SKIC8, NTS, ARPP19, CD52, CETN2, CD48, VBP1, RBM3, COMMD10, CCNA2, CDC42, GYPC, METRN, IKBKE, POLE2, CDH2, NUDT21, CD200, ATP5F1C,
PLP1, GPM6B, RSL24D1, NEK7, HPGD, ZNF652, BCL11A, DOK5, ALCAM, FAM171A1, GASK1B, PLPBP, S100A7, ASH2L, HEY1, COPS4, RGS4, IFT52, COMMD8, EAPP, MSMB, SPRR3, TRMT2B, NRN1, RBBP4,
YIPF5, B3GNT2, GPM6A, PRKCQ, ME2, THBS1, RCN2, EIF5, MAGT1, LSM1, GET1, MAL, MAD2L1, BTG3, SLC35A5, GTPBP8, ARPC5, MAP2K6, AP1S2, FEZ1, PNO1, ITGAE, UQCRC2, LAPTM4B, PTPRZ1,
ANOS1, ENO2, TMEM14A, GINS2, ADAM19, RANBP1, MAGEA3, SORD, UCHL1, DCK, DMAC2L, COPS7A, NUDT11, BPIFA1, LY96, MRPL19, S100B, ARHGAP15, NDUFAB1, GEMIN2, SEC23A, FOXG1, GDI2, BIRC5, PDCD10,
SET, SKP1, CD59, GATC, NDUFB5, ID4, TMEM47, FABP5, DLGAP5, COG5, TMEM50B, KRCC1, PEX2, NQO1, PSMD10, GTF2H5, PRMT1, HSPD1, COX7B, DPYSL3, MLF1, PAICS, PRKD3, MAT2B, EIF3I,
SELL, ADO, NUP37, ATG5, RPA3, MRTFB, MMP1, SLC16A1, MEN1, CNN1, SERPINB3, HAT1, EGR2, GABARAPL2, HSBP1, LPXN, MRPL17, AUTS2, KRT6A, RPRD1A, DUT, LYPLA1, SPARC, RHOH, TIMM8B,
SOX11, IFI16, BEX1, TYRP1, MSMO1, SELENOT, KRT5, SNRNP25, NDFIP1, CSRP3, TSPAN6, CA14, CDK1, HIGD1A, DIPK1A, ABHD10, PSMA6, NSL1, SULT1B1, PPID, MRPL39, AP3M2, FZD1, KLRB1, SERBP1,
ZNF264, LAPTM5, TMX1, PMP2, ARL3, NTRK2, CYBRD1, CXCL12, EXOSC9, TPGS2, SSR3, HAUS4, PITX3, CD2, AQP4, IER3IP1, ATP6V1D, NXT1, C1orf54, VRK3, COX7A2, BCL2A1, MAGI2, EIF2S3, TSPAN31,
RMND1, RNASE6, KCTD20, SLA, CCR5, NES, GLIPR1, AP1S1, APOO, SRSF1, SERPINB4, ESD, CD69, TSNAX, MRPL40, DPYD, RPA2, MRPS7, RBM7, POLB, CLDND1, GGH, NIP7, DLEU1, SCGB1A1,
IGFBP2, DLST, CNIH1, ADH5, CCNG1, ACAT2, TMEM230, FGFR3, FZD6, ASXL2, HPF1, FOS, TMEM158, ASCL1, NUSAP1, FKBP10, GTF2H1, FCMR, PHACTR4, PIGB, NSUN3, TYR, CRBN, RPP14

Set: INKA1
inka box actin regulator 1 (NCBI Entrez Gene Database, 389119)
Link: https://ncbi.nlm.nih.gov/gene/389119
